Gene set: GSE195663 0 V 5 CISPLATIN HUMAN
Species: Homo sapiens
Database: Enrichr library RummaGEO DrugPerturbations 2025
Study: GSE195663
Set type: genes differentially expressed after treatment with a drug or compound
Resource: https://rummageo.com/

Up-regulated or higher (204):
ADA2, ADISSP, AKR7A2, ASF1B, ATAD2, ATF5, ATG16L2, AVPR1B, BCAT2, C22orf31, CACYBP, CAMK2N1, CBLL1, CCDC137, CCNE2, CCT4, CDC25A, CDC6, CDK5RAP1, CENPM, CEP55, CHAF1B, CHST14, CNTNAP2, CPAP,
CSRP1, CXCR5, CYB5A, DCLRE1A, DCLRE1B, DDX11, DDX51, DGUOK, DHDDS, DLX6, DNAL4, DPYSL4, DPYSL5, E2F1, E2F8, EHMT2, EIF4A1, EIF4E3, ENTR1, ESPL1, EXO5, EXOC3, EZHIP, FA2H, FAM111B,
FAM161B, FAM178B, FANCA, FBLN7, FBP1, FBXO5, FEN1, FIBP, FN3KRP, GJB1, GLYATL3, GMNN, GMPR, GORAB, GPS1, GRK2, GRPEL1, GSPT2, GSX1, H2BC14, HAUS1, HAUS2, HCAR2, HIKESHI, HIP1R,
HNRNPAB, HOXD9, IDH2, IFT140, INPP5J, INPPL1, IRF5, KANSL2, KCNH2, KCNH3, KCNT1, KIF20B, KRT19, LARGE2, LRR1, MAMSTR, MAPK13, MARVELD3, MED10, MED16, MMP11, MORN4, MRPL10, MRPL17, MRPL49,
MSTO1, MVK, NAXE, NOP56, NPTXR, NR0B2, NTHL1, NUDT14, PA2G4, PCNA, PGM5, PHB2, PHF10, PHYHIP, PIMREG, PITPNM2, PLA2G4F, PLB1, PLEKHB1, PLEKHJ1, PMS2, PNPLA7, POLK, PPCDC, PRKAB1,
PRKRA, PRPF38A, PRSS27, PSMC1, PSMC3, PSMD8, PSMG3, PXMP4, RALB, RASAL1, RBM18, RFC2, RIMBP3, RNASE7, RPS6KB2, RRM2, RTEL1, RTL10, RTL6, SARS2, SELENBP1, SETD9, SKAP1, SLBP, SLC19A1,
SLC20A1, SLC25A15, SLC25A22, SLC35B1, SLC38A3, SLC4A11, SLC6A3, SLC7A8, SLF2, SLFN12, SNRNP25, SNX22, SOWAHB, SPMIP10, SPOUT1, SPRYD4, SRMS, SRSF7, STK32C, STRADA, SYNGR4, TACC3, TBL2, TCF19, TDRD12,
THUMPD1, TIPE1, TMEM140, TMEM158, TMEM47, TNFRSF1A, TP53, TPM1, TRA2B, TRIM13, TRIM29, TRIM68, TRPV3, TSPEAR, TTC31, TUBA1B, TXLNA, UCMA, USP1, XRCC3, ZMIZ2, ZNF367, ZNF488, ZNF496, ZNF511,
ZNF598, ZNF621, ZNF761, ZNF888

Down-regulated or lower (197):
ABCB1, ABTB2, ACER3, ACP3, ACSL6, ADAMTS18, ADAMTS9, ADCY9, AHDC1, AMIGO2, ARHGAP24, ARHGAP42, ARHGEF28, ARHGEF7, ARID3A, ARMCX4, ARSL, ASB9, ASCC3, ATOSA, ATXN1, BBX, BCAS1, BICC1, BMF,
C7orf57, CA10, CCBE1, CDC14A, CDH17, CEACAM1, CFAP95, CLIP4, CNKSR3, CNNM2, COQ8A, CPT1A, CREBRF, CTNND2, CTSS, CXCL2, CXCL8, CXXC4, CYP1A1, CYP1B1, DENND5A, DGKK, DISC1, DLGAP1, DNAAF3,
DNAH5, DNAJC12, DOT1L, EDIL3, EHBP1, ENOX1, EPAS1, ERBB3, ERC2, FAM177A1, FAM184A, FGA, FGB, FGF9, FGG, FOXK1, FOXP2, FRMD6, GALK2, GDF15, GJA3, GLS2, GNG2, GOLGA7B, GRIK4,
GRK5, HERPUD2, HGD, HPGD, HSPBAP1, IGF1R, IGFBP3, INPP1, INPP4A, IRF2BP2, ITGA1, KCNE4, KCNJ16, KIF16B, KLHDC8A, KLHL29, KLHL5, L3MBTL4, LARGE1, LATS2, LIMCH1, MAF, MAGED2, MAOA, MARK1,
MCOLN3, MCU, MERTK, MMAB, MNT, MOB1B, MSMB, MSN, NAALADL2, NAB1, NAMPT, NBAS, NCKAP5, NCKAP5L, NCOA7, NEDD4L, NINL, NR3C2, NRG3, NRP1, NRXN3, NUMB, PACS1, PDE10A, PDE3A,
PDE8A, PDK4, PDLIM5, PEAK1, PGPEP1, PIGU, PIWIL4, PJA2, PKMYT1, PLCB4, PLCL2, PLEKHA5, PLXNC1, PMEL, PPARA, PPARGC1A, PPM1H, PRDM11, PRKCE, PROS1, PSD3, PTPN12, RAB31, RASEF, RBMS1,
RDH10, RHOBTB1, RORA, RRAS2, SAMD12, SAMD5, SEC24D, SERPINF2, SFTPB, SGMS2, SH3PXD2B, SLC25A21, SLC26A9, SLC43A2, SLC6A6, SLC7A8, SMAD3, SNAP25, SNAP91, SNCA, SOX5, SPATA13, SPATS2L, SRC, ST3GAL5,
STAT3, STAT6, STK24, SYT13, TANC1, TDRP, TIAM1, TJP1, TLE1, TMEM200C, TMEM63C, TMTC2, TNFRSF11B, TNFRSF19, TPM4, TRHDE, UCP3, UVRAG, WDFY2, YPEL2, ZNF354C, ZNF516
